Organism: Homo sapiens
Source: Enrichr library RNAseq Automatic GEO Signatures Human
Set type: genes differentially expressed between conditions of a GEO RNA-seq study

Up-regulated or higher (250):
CTC-575D19.1, CFAP251, ABCA1, SP4, NPIPA7, NABP1, DCBLD2, KRTAP4-9, TIE1, TEX19, RPL13AP5, RPS3A, RP1-241P17.4, CD28, APOC1, ABHD14A-ACY1, ST8SIA4, RAMP2, GABRP, ACSM2A, COL25A1, IGF2, BCL7A, RGS20, SULT1A4,
COL13A1, ANXA8L1, RP11-134K13.2, ZNF542P, FBLN1, C13orf42, CTA-313A17.3, SERPINB7, RCN3, TRIM6, HBEGF, ARHGDIB, PIGH, SLC44A3-AS1, HDAC9, HSPH1, SLC43A1, CTD-2545G14.7, ICAM2, SERINC5, TMEM94, ZNF239, GPR4, CUL2, TNFSF9,
EDN1, RP11-298I3.5, HNRNPKP2, TMEM14B, CXCL5, MMP1, NKX2-1, BOLA2, PDE4D, AC016739.2, TRPC4, ADGRL2, ITGAL, RP11-407N17.3, ZNF608, SCARA3, SPRED3, LOXL3, RAPGEF3, STC2, SLC48A1, SEMA3E, DGKG, PWP2, GPAT2,
TMEM98, UBE2W, HHLA1, PARP15, KITLG, RP11-140L24.4, SCGB3A2, AL513122.1, CTPS2, RFX1, ANTXR2, XAGE1B, MBOAT2, FLRT2, ODAPH, PHLDA1, KCNAB2, UBE2F-SCLY, RP11-49K24.6, LRTM3, TPTEP1, CALB1, CELF2, NAV3, GPR27,
KRT18P17, TENM2, NETO1, TRIM47, PARD3, EGF, CDKN1A, HHLA2, STXBP5L, ZNF699, CCNY, WDFY4, MMP3, AL034550.1, RP11-12A20.6, GPX3, PDE8A, NXN, RP11-844P9.2, CMTM7, GJA9, PLGLB2, PSMA6, STPG4, APBB1IP,
RP4-583P15.14, CLU, NDUFB9, ANKRD20A2P, SERPINB5, PCDH9, SERPINB2, AC255361.1, AFF3, GDI1, CD274, RAB4B-EGLN2, ARTN, PLBD1, GCNT2, MMP9, GGT1, SLC15A3, SVEP1, CHD7, AKR1E2, CH17-472G23.4, TUBB4A, PSTPIP2, RPGR,
DNAH2, ESM1, RPL21P75, EIF3CL, RP11-613M10.9, DRP2, CAVIN2, AC092881.1, RAP2B, CT45A1, DOC2B, ZNF519, COX6C, PIK3CG, RHBG, BMS1P15, LRRK1, IL1RAPL1, SLC10A4, ANKRD20A5P, RP11-587D21.1, SOX2, NPM1P37, SPANXB1, HTRA4,
TM4SF1, CREM, RP11-256K7.1, RAB43, STUM, CD99, ANXA8, TP53I11, CTD-2192J16.17, HOXD10, AC109486.1, ZNF283, BEND7, RPS4XP14, KCNJ15, WDR87, CACHD1, HMGA2, RPSAP52, HCLS1, NDNF, ARHGAP22, NAMPT, CLDN7, E2F5,
NMNAT2, LRRC63, ENO2, CTC-435M10.3, ADCY2, LOC102724594, RPL7P47, FZD8, FEZ2, RPL39L, DDX60, DOCK10, SULT1A1, FAM162B, RENBP, CCL20, AC009060.1, LY96, FMNL1, RP11-468E2.1, RP13-1032I1.10, LSAMP, FAM185BP, XAGE1A, ISCA1P1,
NT5E, GNGT2, MRPS17P1, FAS, KLHL30, RGS10, FHAD1, CTNNA3, RAB43P1, RP11-572P18.1, IGF2BP3, MTSS1, CTD-3074O7.11, PPIAL4E, ABHD12B, TNFRSF6B, ZNF37A, AC113404.1, TOX, RBM24, KRTAP2-3, ATXN3, GRM5, C12orf76, OR7E19P

Down-regulated or lower (250):
MYO10, VWDE, CDC42EP3, CDH4, PLEKHG4B, EXPH5, COL4A4, RNF128, BBS1, MINDY4, ST6GAL2, ACTR3C, GLB1L2, ACTN3, RP11-490H24.5, COL4A3, RXFP1, DMRT1, PGCKA1, XPC, HOXA5, SEMA7A, RPL7P1, NFIB, LPL,
NNMT, COL1A1, AL136097.1, KCTD4, FBN2, SIM2, GALNT3, CHPF, RUNX2, CTAGE8, TMEM178B, RP4-613B23.5, CDKN2AIP, TRO, TXLNB, GBP1, PKP2, SAMD5, ITGB5, SAMD11, FNBP1, ELOVL7, BOC, ELFN2, SEL1L3,
BTC, ACSM2B, FSCN1, SASH1, CORO7-PAM16, ARMCX7P, CPZ, COL5A3, TSPAN12, ADAMTS3, BNC1, S100A1, PGM1, GASK1B, MYO5B, FOXD4, CREG1, RP11-512M8.5, MAGED1, TCEAL2, CACNB3, TWIST1, GSE1, ZFP36L1, ANKRD20A4P,
RSPH4A, ATOH8, NEURL1, UGDH, LGR4, DLG5, STAC, ARID5A, KAZN, FLT1, FBLIM1, FZD4, ID3, TEKT4P2, RP11-958N24.2, HOXA3, C1QTNF2, PNPLA1, EPHB1, RP11-123K3.4, CDH11, SIK1, RP11-561C5.4, SEMA3A, MAN1A1,
CHN1, PLXDC2, DOK7, CEMIP2, RIPK4, PLOD2, SIRPA, DDR2, RHOBTB1, OSBPL10, SLC1A1, VASN, ISY1-RAB43, LIMCH1, KCNA10, SCCPDH, SCIN, FN1, CDS1, SKAP2, RP11-77K12.1, SCN5A, WNT5A, PDPN, ARHGAP29,
ABLIM1, OAS3, NLRP12, DPT, AC023283.1, LRRC37A3, SHROOM3, NDUFC2, SLC9A7, EFEMP1, ACTC1, BLOC1S5-TXNDC5, RP11-542C16.2, LOX, FBLN5, CAMSAP3, COL12A1, ACSS1, UGT3A2, ITM2A, SIPA1L3, TTC9, USP43, DCDC2, AC004813.1,
GIPC3, GTF2H2C_2, CTLA4, FOXE1, MMP24, GFOD1, FHIP1A, ARHGEF34P, FAM20C, LUM, SHISA9, GDF6, PDZD2, AHR, PRKCA, NAAA, CALD1, TRAM2, NWD1, ARSI, ATP8B1, HOXB9, EFHD1, GREB1L, INHBA,
LAMA3, RFX7, CTIF, AGTPBP1, CNN2, EGR1, RP11-598P20.5, NR2E1, ARNT2, EMP1, DAAM1, MOB3B, FAM156B, LRP4, MAP7, GPM6A, DPYSL3, GFRA3, RBPMS, CPT1B, TEX29, TBC1D3I, RHOF, TFAP2C, PTGER2,
NDST1, CYP27A1, EYA1, ANXA3, EDNRA, ADGRV1, SPTBN2, CNIH3, NIBAN1, ZFP92, DNAI7, KIRREL1, CYFIP2, SHANK3, IQGAP2, TAFA2, LHFPL6, ERVMER34-1, SOX1, ELL2, LPAR1, MTARC1, GUCY1A1, GREM1, IRS1,
TDRP, TMEM26, PHB1P9, L1CAM, ID1, CYP27C1, FOLH1B, COL8A1, UPK3BL1, CST6, LRRN4, NAV1, RAI14, GPSM2, DSP, GAS6, BDKRB1, PMEPA1, F2RL1, LTBP2, PGAM1P7, ZFP91-CNTF, KBTBD11-OT1, P3H2, PPP2R3A

Gene set: Twist1 Cisplatin Gas6 L1Cam GSE84425 1
Study: GSE84425
